Organism: Homo sapiens
Source: Harmonizome dataset Tahoe Therapeutics Tahoe 100M Perturbation Atlas
Set type: drug perturbation
Association: gene-drug perturbation associations by differential expression of gene following drug perturbation
Measurement: gene expression by RNA-seq

Increased expression (100):
- PLCB1 (phospholipase C beta 1)
- SAMD4A (sterile alpha motif domain containing 4A)
- FN1 (fibronectin 1)
- ATXN1 (ataxin 1)
- PDLIM5 (PDZ and LIM domain 5)
- FOXP1 (forkhead box P1)
- FAM107B (family with sequence similarity 107 member B)
- NKD1 (NKD inhibitor of Wnt signaling pathway 1)
- BCL2L1 (BCL2 like 1)
- VCL (vinculin)
- CRIM1 (cysteine rich transmembrane BMP regulator 1)
- ABTB2 (ankyrin repeat and BTB domain containing 2)
- SNTB1 (syntrophin beta 1)
- EXT1 (exostosin glycosyltransferase 1)
- MBNL2 (muscleblind like splicing regulator 2)
- MYH9 (myosin heavy chain 9)
- DCBLD2 (discoidin, CUB and LCCL domain containing 2)
- AGAP1 (ArfGAP with GTPase domain, ankyrin repeat and PH domain 1)
- ITGAV (integrin subunit alpha V)
- PTPRN2 (protein tyrosine phosphatase receptor type N2)
- DST (dystonin)
- HIVEP2 (HIVEP zinc finger 2)
- FLNA (filamin A)
- ZFAND3 (zinc finger AN1-type containing 3)
- MACF1 (microtubule actin crosslinking factor 1)
- SMAD3 (SMAD family member 3)
- AFF1 (ALF transcription elongation factor 1)
- ABTB3 (ankyrin repeat and BTB domain containing 3)
- ITGA2 (integrin subunit alpha 2)
- PTCHD4 (patched domain containing 4)
- DOCK4 (dedicator of cytokinesis 4)
- ACTG1 (actin gamma 1)
- LIMS1 (LIM zinc finger domain containing 1)
- TBC1D22A (TBC1 domain family member 22A)
- SRGAP1 (SLIT-ROBO Rho GTPase activating protein 1)
- INTS6 (integrator complex subunit 6)
- ZMIZ1 (zinc finger MIZ-type containing 1)
- HDAC4 (histone deacetylase 4)
- UBR4 (ubiquitin protein ligase E3 component n-recognin 4)
- CMIP (c-Maf inducing protein)
- RALGAPA2 (Ral GTPase activating protein catalytic subunit alpha 2)
- RERE (arginine-glutamic acid dipeptide repeats)
- CADM1 (cell adhesion molecule 1)
- HNRNPA2B1 (heterogeneous nuclear ribonucleoprotein A2/B1)
- KYNU (kynureninase)
- ASPH (aspartate beta-hydroxylase)
- ACTN4 (actinin alpha 4)
- RSU1 (Ras suppressor protein 1)
- DSCAM (DS cell adhesion molecule)
- LPP (LIM domain containing preferred translocation partner in lipoma)
- LCOR (ligand dependent nuclear receptor corepressor)
- PAWR (pro-apoptotic WT1 regulator)
- GMDS (GDP-mannose 4,6-dehydratase)
- NRIP1 (nuclear receptor interacting protein 1)
- ASAP2 (ArfGAP with SH3 domain, ankyrin repeat and PH domain 2)
- ANKRD11 (ankyrin repeat domain 11)
- DNAH17 (dynein axonemal heavy chain 17)
- SEPTIN9 (septin 9)
- SPSB1 (splA/ryanodine receptor domain and SOCS box containing 1)
- ARIH1 (ariadne RBR E3 ubiquitin protein ligase 1)
- IGF1R (insulin like growth factor 1 receptor)
- BCAR3 (BCAR3 adaptor protein, NSP family member)
- PTPRK (protein tyrosine phosphatase receptor type K)
- NABP1 (nucleic acid binding protein 1)
- EIF4G3 (eukaryotic translation initiation factor 4 gamma 3)
- EEPD1 (endonuclease/exonuclease/phosphatase family domain containing 1)
- SLC20A2 (solute carrier family 20 member 2)
- CCNY (cyclin Y)
- SMURF2 (SMAD specific E3 ubiquitin protein ligase 2)
- PACSIN2 (protein kinase C and casein kinase substrate in neurons 2)
- FERMT2 (FERM domain containing kindlin 2)
- MYO1E (myosin IE)
- TPM1 (tropomyosin 1)
- JAG1 (jagged canonical Notch ligand 1)
- GAREM1 (GRB2 associated regulator of MAPK1 subtype 1)
- ITGB5 (integrin subunit beta 5)
- GBE1 (1,4-alpha-glucan branching enzyme 1)
- SLC7A1 (solute carrier family 7 member 1)
- NFAT5 (nuclear factor of activated T cells 5)
- UGDH (UDP-glucose 6-dehydrogenase)
- PPARD (peroxisome proliferator activated receptor delta)
- LRRTM4 (leucine rich repeat transmembrane neuronal 4)
- FLNB (filamin B)
- PLEC (plectin)
- DLC1 (DLC1 Rho GTPase activating protein)
- CHIC2 (cysteine rich hydrophobic domain 2)
- RALY (RALY heterogeneous nuclear ribonucleoprotein)
- CPEB4 (cytoplasmic polyadenylation element binding protein 4)
- CEMIP2 (cell migration inducing hyaluronidase 2)
- SVIL (supervillin)
- VEGFA (vascular endothelial growth factor A)
- MAML2 (mastermind like transcriptional coactivator 2)
- BRIP1 (BRCA1 interacting DNA helicase 1)
- COL7A1 (collagen type VII alpha 1 chain)
- CAPZB (capping actin protein of muscle Z-line subunit beta)
- TMSB10 (thymosin beta 10)
- RPL3 (ribosomal protein L3)
- UBASH3B (ubiquitin associated and SH3 domain containing B)
- TXNRD1 (thioredoxin reductase 1)
- CNKSR3 (CNKSR family member 3)

Decreased expression (100):
IGF2, SERPINA1, SERPINE1, FNDC3B, ERRFI1, ELL2, DDIT4, HSPD1, PLOD2, HSP90AB1, P4HA1, HSP90B1, RPS6, GAPDH, PTTG1IP, ERO1A, WDR45B, INSIG2, PABPC1, CPE, GPC3, BHLHE40, GNAS, ID2, RPLP0,
FBF1, EML4, RNF19A, PDIA3, ZMYND8, ROBO1, KTN1, AHSG, BNIP3, MAP3K2, RPS8, ENO1, RBPJ, FTL, UBA6, FAM13A, TMEM123, MXI1, ARHGEF12, NUP58, TNFAIP3, PTMA, PEG3, RAB6A, FBXO42,
SOD2, DTNA, EIF2AK2, CP, ARHGAP12, KDM3A, PTBP3, TMEM51, PPP2R2A, GOLGA4, TPM4, PDPK1, ATP1B1, ZNF292, CANX, NAMPT, FAM117B, TM4SF1, BIRC3, LYZ, PNRC1, ADAM9, GK, FHIP1A, MYO1B,
SDC4, GDF15, YWHAZ, RYBP, PDE8A, NFKBIA, PRAG1, SCAF11, PLIN2, SCD, RIOK3, SLC38A1, PGK1, FAM162A, PIK3C2A, RPL35A, NPEPPS, ADM, HELZ, SNX9, PPP2R5E, TFPI, RPS13, RPL34, RLF

Gene list: Rimonabant_HepG2/C3A
Rimonabant perturbation in HepG2/C3A cell line (Tahoe Therapeutics)
